Gene set: tranexamic acid-2248
Species: Homo sapiens
Database: Harmonizome dataset CMAP Signatures of Differentially Expressed Genes for Small Molecules
Set type: small molecule perturbation
Association: gene-small molecule associations by differential expression of gene following small molecule perturbation
Measurement: gene expression by microarray

Increased expression (99):
AGAP2 AIF1 ALDOB APAF1 APC2 ARHGAP35 ARID4B BAZ1B BCAN BCL11A BCO1 C4BPA CFDP1 CFLAR CLDN18 COQ8B CR1 CYP2A6 DDX28 DGCR8 DMPK DOK1 EPHB1 FAM76A FBLN1
FRMD1 FXYD5 GGT1 GNG3 GREB1L GSTP1 GTPBP1 GUSBP3 H1-3 H1-4 HDAC6 IL23A IQCC ITPR3 KANSL1L KCNAB1 KCNK12 KHSRP KLF13 LAMP1 LOC100286895 LRP12 MAGEA6 MAN1A2 MAN1C1
MC2R MLN MMP25 MORN1 MSL3 MX2 MYL10 NEAT1 NELL2 NF2 NOP16 NR2E3 NR2F1 ONECUT2 PARD6B PIK3IP1 PLCD1 PLEKHF1 POPDC3 PRB4 QTMAN RASSF2 RND1 RPL23AP32 RUSC2
S100A8 SCD5 SCN11A SH3GL3 SLN SMIM14 SPEG STXBP5L SWAP70 TAGLN3 TFEB TG TMEM209 TOR4A TPM2 TRIM29 UBQLN4 UTP18 WDR62 ZFR ZNF236 ZNF721 ZNF862 ZSWIM1

Decreased expression (99):
ACBD4 AFAP1 ALOX15 ANKRD7 AP1S1 ARHGAP4 ARHGEF6 BMP4 C1orf54 C3 CBLIF CCDC71 CCNO CCP110 CD80 CHRNB2 CIC CNKSR2 CNNM1 CORT CSF1R CTDP1 CYP17A1 DENND2B DMTN
EEF2KMT ENTPD7 EPHA2 ETAA1 EXO5 FAM110B FBXL8 GABRB2 GJA9 GLS2 GNG4 GPATCH3 GSTM5 HDAC11 IFT54 INPP1 KIAA0319L KRT15 LIN7B LOC390998 LRFN3 LZTS3 MAP3K6 MAP4K2 MCOLN3
MUL1 MYOZ1 NOL10 OAS3 OR2B6 OR2F1 OSGIN1 OVOL1 PAIP2B PDE6B PEX26 PLA2G4C PLEKHA6 PLEKHB1 POLM PTK6 PTPRS RELB RFPL1S RNF39 RNPEPL1 ROBO3 S100A9 SEC14L2 SERPINE2
SERPINF1 SETD1A SLIT2 SYCP2 TBC1D19 TCHH TICAM1 TIGD6 TMLHE TMOD1 TPCN1 TRPV1 TSPAN2 UBIAD1 UPP1 XDH YIF1B YY2 ZNF204P ZNF205 ZNF428 ZNF532 ZNF747 ZSCAN2
